Organism: Homo sapiens
Source: Harmonizome dataset NIBR DRUG-seq U2OS MoA Box Gene Expression Profiles
Set type: drug perturbation
Association: gene-drug perturbation associations by differential expression of gene following drug perturbation
Measurement: gene expression by RNA-seq

Increased expression (37):
FKBP1A, MYL6, CIB1, RPL37, CDC20, PGP, VAPA, RPS5, NAA10, MRPL36, PPDPF, METTL26, EIF5AL1, NDUFA11, HSPB1, ATOX1, GAPDH, TUBA1B, SERP1, LSM7, SNRPB, BOP1, TUBA3C, SCAND1, COX8A,
TIMM8B, RPS15, KRT18, MICOS13, SNRPA, APRT, VPS28, RPL30, MRPL52, TMEM205, NDUFS7, RPL31

Decreased expression (48):
- CREB3L4 (cAMP responsive element binding protein 3 like 4)
- ASTN2 (astrotactin 2)
- CEP78 (centrosomal protein 78)
- SARAF (store-operated calcium entry associated regulatory factor)
- TGFBR2 (transforming growth factor beta receptor 2)
- PDZD11 (PDZ domain containing 11)
- TMEM79 (transmembrane protein 79)
- NSF (N-ethylmaleimide sensitive factor, vesicle fusing ATPase)
- CDC42EP4 (CDC42 effector protein 4)
- TM9SF3 (transmembrane 9 superfamily member 3)
- TAF1D (TATA-box binding protein associated factor, RNA polymerase I subunit D)
- SYVN1 (synoviolin 1)
- AOPEP (aminopeptidase O (putative))
- GNAI1 (G protein subunit alpha i1)
- PPP3CA (protein phosphatase 3 catalytic subunit alpha)
- BAG3 (BAG cochaperone 3)
- RARRES2 (retinoic acid receptor responder 2)
- PHLDB2 (pleckstrin homology like domain family B member 2)
- VPS13C (vacuolar protein sorting 13 homolog C)
- MAPK9 (mitogen-activated protein kinase 9)
- AFG3L2 (AFG3 like matrix AAA peptidase subunit 2)
- RNF139 (ring finger protein 139)
- AP2A2 (adaptor related protein complex 2 subunit alpha 2)
- JUP (junction plakoglobin)
- RPS4X (ribosomal protein S4 X-linked)
- PARP3 (poly(ADP-ribose) polymerase family member 3)
- SRSF2 (serine and arginine rich splicing factor 2)
- ERLIN1 (ER lipid raft associated 1)
- VPS35 (VPS35 retromer complex component)
- MAN1C1 (mannosidase alpha class 1C member 1)
- DUSP9 (dual specificity phosphatase 9)
- RPS20 (ribosomal protein S20)
- CFH (complement factor H)
- TELO2 (telomere maintenance 2)
- RAP2A (RAP2A, member of RAS oncogene family)
- CCZ1B (CCZ1B vacuolar protein trafficking and biogenesis associated)
- PLCXD1 (phosphatidylinositol specific phospholipase C X domain containing 1)
- FBXL16 (F-box and leucine rich repeat protein 16)
- RPL12 (ribosomal protein L12)
- KRIT1 (KRIT1 ankyrin repeat containing)
- TBC1D2 (TBC1 domain family member 2)
- SFXN2 (sideroflexin 2)
- SCO1 (synthesis of cytochrome C oxidase 1)
- DGCR2 (DiGeorge syndrome critical region gene 2)
- NAA35 (N-alpha-acetyltransferase 35, NatC auxiliary subunit)
- EIF5 (eukaryotic translation initiation factor 5)
- PPP1R14C (protein phosphatase 1 regulatory inhibitor subunit 14C)
- FJX1 (four-jointed box kinase 1)

Set: AA-81-CY65_0.1uM
Dose=0.1uM, N-Methyl-beta-carboline-3-carboxamide, GABA(A) BZ Site Receptor Inverse Agonists targeting GABRA1, GABRA2, GABRA3, GABRG2, GABRA5, GABRA4, GABRA6, GABRG1, GABRG3 (Novartis, 4375)
Link: https://pubchem.ncbi.nlm.nih.gov/compound/4375
